Ciclopirox_NCI-H2030
Homo sapiens, Harmonizome dataset Tahoe Therapeutics Tahoe 100M Perturbation Atlas

Ciclopirox perturbation in NCI-H2030 cell line (Tahoe Therapeutics)

Set type: drug perturbation
Association: gene-drug perturbation associations by differential expression of gene following drug perturbation
Measurement: gene expression by RNA-seq

Increased expression (100):
GRAMD1B, MT2A, PM20D1, MCL1, PABPC1, HNRNPA1, ITGA2, BNIP3L, RICTOR, MSN, KYNU, SFPQ, DOCK5, HIVEP2, CYP24A1, BMP6, PITPNC1, MAP3K20, NTN4, VMP1, IGFBP3, MYH9, PPP3CA, BCAR3, AKAP12,
GPRC5A, CFLAR, ERRFI1, NCEH1, BRD2, TAF15, SEMA3C, ERBIN, TNFAIP8, FAM107B, JMJD1C, DSCAM, RPS12, RPL3, UBC, UBASH3B, RFFL, CHD1, B2M, KTN1, USP36, RCOR1, TIMP1, ELL2, YLPM1,
SLC4A7, EEF2, PPIG, NPC1, STAT3, RPL17-C18orf32, AP1G1, DOCK4, SMOC1, ACTN1, PTP4A1, NR4A2, AGO2, VEZT, TOP2A, SCAF8, HERC4, LAMC1, WAC, PTBP2, SRSF4, SAMD4A, ZNRF1, SLC38A2, SETD5,
SRSF11, EEF1A1, RPS13, AKAP13, TERF2IP, AXL, APLP2, PCMTD1, PDLIM5, SLC25A3, DSE, DCAF8, KIF1B, EDIL3, PSME4, LAMC2, ITGAV, SRRM2, AMOTL1, SP3, DDX24, PLS3, EIF5, HDAC9, PHC3

Decreased expression (100):
ROBO2, VIM, ERO1A, HSPA5, TMSB10, HSP90B1, HSP90AA1, CXCL8, IER3, BASP1, FTH1, PTMA, TFPI2, NQO1, RPL35A, CAVIN1, ACTG1, TPM4, SERPINE2, AHNAK, CYP1B1, IGF2, GNAS, ANXA2, COXFA4L3,
ENO1, S100A6, NEGR1, YWHAZ, HMGB1, THSD4, RPL4, SRGN, PDIA3, MYL12A, RAB1A, STC1, SLC38A1, KDM3A, RAD21, THBS1, COTL1, SEMA3A, SQSTM1, PDE4D, RAB7A, BICC1, TPT1, RPL34, CANX,
DST, PLOD2, PKM, RPLP1, YWHAB, IGFBP4, ZMYND8, MYL12B, POTEF, SHANK2, TUBB, CALM2, CLDN1, BIRC3, MORF4L2, FTL, SLC35F3, IMMP2L, UTRN, NAMPT, SDC4, YBX1, LDHA, KPNB1, EHBP1,
DEK, BLTP2, HSPD1, SEPTIN7, LGALS1, ABL2, KCNMA1, BABAM2, S100A10, ARHGAP26, VDAC1, LMAN1, RSL1D1, RPS24, EFNA5, ASAP1, JUN, VCL, TMEM123, TMEM263, LOC102724023, ALCAM, IFRD1, CAP1, CALU
